Organism: Homo sapiens
Source: Enrichr library LINCS L1000 Chem Pert
Set type: genes differentially expressed after treatment with a drug or compound
Resource: https://clue.io/

Up-regulated or higher (100):
MAP2K2, IFNA14, RREB1, NPEPL1, MEAK7, ANKRA2, MEIS3P1, PLXNA1, RPA1, LMX1B, RPL18, CNPY3, SRC, REEP4, TRIB3, P2RY13, CNMD, PPP2R5D, CDK10, MCOLN1, TM9SF1, TAPBPL, PTK2B, SLC29A1, BMP7,
PRX, MARS1, TFPI, TJAP1, SOX11, PRKCI, ATN1, FSD1, SSTR3, CEP85, KARS1, SPINK2, TIMP3, SOD2, PODXL, PLSCR2, PKLR, CEP76, LHCGR, HTR3A, SERPINB13, CDC42, NCK2, NPRL3, IL17RC,
AAGAB, RELB, SOS2, RFPL2, SPICE1, KHDRBS3, JAG2, ARID4B, AOX1, ASB4, MTMR7, GOLGA2, IGF1R, PPP1R14B, ESR1, SLC30A10, NBR1, PRPF18, CEP104, ATP1B1, RIMS2, UCP3, ARID1A, APOE, HACL2,
MAU2, SIKE1, LSM14A, LGR5, KAT7, AHCYL2, KAZN, PGRMC1, PGGT1B, MOG, XK, RAD50, CYP2E1, GJB3, INTS9, PRY, SLC3A2, NQO2, NCR3, MRM2, RFX1, HMBS, ITIH4, OR10J1, INO80B

Down-regulated or lower (58):
ABCF3 ABHD5 ADAM18 ADH5 ADM ADRA2A AP1M2 APOC4 ARAP2 ARHGAP25 ASGR2 ASS1 ATF4 ATP2C1 ATXN7L1 AURKA B4GALT7 BHMT2 BRCA2 BTD BTF3 CACNB1 CASP10 CASP2 CDC14B
CENPS CEP83 CHD3 CHRNG CIB2 CILP COPZ2 CPNE6 DOK4 DSP ELK4 ENPP1 ERBB2 EYA2 FDPS FSTL3 GHITM GNG11 GRM5 HCG4B HDAC6 HFE HLA-DRA LINC01565 LPAR2
OXA1L SKP1 TMEM230 TOR1A TPM1 ZMIZ1 ZSCAN18 ZSCAN2

Gene set: CPC006 HCC15 6H-parthenolide-20.0
